CPC006 HT29 6H-np-001236-40.0
Homo sapiens, Enrichr library LINCS L1000 Chem Pert

Set type: genes differentially expressed after treatment with a drug or compound
Resource: https://clue.io/

Up-regulated or higher (5):
AMPD2 CLPX DCAF8 NOTCH1 TM9SF3

Down-regulated or lower (7):
- PPP2R5D (protein phosphatase 2 regulatory subunit B'delta)
- IFNA2 (interferon alpha 2)
- ZNF862 (zinc finger protein 862)
- CIB2 (calcium and integrin binding family member 2)
- ZNF821 (zinc finger protein 821)
- HLA-DRA (major histocompatibility complex, class II, DR alpha)
- ART3 (ADP-ribosyltransferase 3 (inactive))
